fosfosal-3336
Homo sapiens, Harmonizome dataset CMAP Signatures of Differentially Expressed Genes for Small Molecules

Set type: small molecule perturbation
Association: gene-small molecule associations by differential expression of gene following small molecule perturbation
Measurement: gene expression by microarray

Increased expression (99):
- ACP3 (acid phosphatase 3)
- ADRA1A (adrenoceptor alpha 1A)
- ADRB3 (adrenoceptor beta 3)
- AFDN-DT (AFDN divergent transcript)
- AGAP2 (ArfGAP with GTPase domain, ankyrin repeat and PH domain 2)
- AHCYL1 (adenosylhomocysteinase like 1)
- AHSG (alpha 2-HS glycoprotein)
- ANO1 (anoctamin 1)
- APAF1 (apoptotic peptidase activating factor 1)
- APOL6 (apolipoprotein L6)
- ARHGEF6 (Rac/Cdc42 guanine nucleotide exchange factor 6)
- ARID5A (AT-rich interaction domain 5A)
- ASAP3 (ArfGAP with SH3 domain, ankyrin repeat and PH domain 3)
- BAIAP3 (BAI1 associated protein 3)
- BARX2 (BARX homeobox 2)
- BTN3A1 (butyrophilin subfamily 3 member A1)
- CA11 (carbonic anhydrase 11 (inactive))
- CA9 (carbonic anhydrase 9)
- CASP2 (caspase 2)
- CBX2 (chromobox 2)
- CDK6 (cyclin dependent kinase 6)
- CFAP410 (cilia and flagella associated protein 410)
- COL11A2 (collagen type XI alpha 2 chain)
- CYLD (CYLD lysine 63 deubiquitinase)
- DEAF1 (DEAF1 transcription factor)
- DENND5B (DENN domain containing 5B)
- DHRS12 (dehydrogenase/reductase 12)
- DNAH7 (dynein axonemal heavy chain 7)
- DNAJA4 (DnaJ heat shock protein family (Hsp40) member A4)
- DNPH1 (2'-deoxynucleoside 5'-phosphate N-hydrolase 1)
- ELL (elongation factor for RNA polymerase II)
- EPS8L3 (EPS8 signaling adaptor L3)
- ERC2-IT1 (ERC2 intronic transcript 1)
- ERCC2 (ERCC excision repair 2, TFIIH core complex helicase subunit)
- FCGR2C (Fc gamma receptor IIc (gene/pseudogene))
- FCN2 (ficolin 2)
- GNAO1 (G protein subunit alpha o1)
- GNAT2 (G protein subunit alpha transducin 2)
- GNL3L (G protein nucleolar 3 like)
- GPR135 (G protein-coupled receptor 135)
- GRIP2 (glutamate receptor interacting protein 2)
- HCN4 (hyperpolarization activated cyclic nucleotide gated potassium channel 4)
- HDLBP (high density lipoprotein binding protein)
- HECW1 (HECT, C2 and WW domain containing E3 ubiquitin protein ligase 1)
- HSF1 (heat shock transcription factor 1)
- IL13RA1 (interleukin 13 receptor subunit alpha 1)
- ING2 (inhibitor of growth family member 2)
- ITGAM (integrin subunit alpha M)
- ITGB8 (integrin subunit beta 8)
- KIF21B (kinesin family member 21B)
- KIR2DL1 (killer cell immunoglobulin like receptor, two Ig domains and long cytoplasmic tail 1)
- KLF13 (KLF transcription factor 13)
- KRT83 (keratin 83)
- LOC100286895 (cell division cycle 27 homolog pseudogene)
- LOXL2 (lysyl oxidase like 2)
- LRP12 (LDL receptor related protein 12)
- LRRC15 (leucine rich repeat containing 15)
- MAK (male germ cell associated kinase)
- MED25 (mediator complex subunit 25)
- MST1 (macrophage stimulating 1)
- MYCN (MYCN proto-oncogene, bHLH transcription factor)
- NFKBIL1 (NFKB inhibitor like 1)
- NR2F1 (nuclear receptor subfamily 2 group F member 1)
- OAS2 (2'-5'-oligoadenylate synthetase 2)
- OLFML2A (olfactomedin like 2A)
- OMG (oligodendrocyte myelin glycoprotein)
- P2RY1 (purinergic receptor P2Y1)
- PARP3 (poly(ADP-ribose) polymerase family member 3)
- PDE3B (phosphodiesterase 3B)
- PGK2 (phosphoglycerate kinase 2)
- POLDIP3 (DNA polymerase delta interacting protein 3)
- POMT2 (protein O-mannosyltransferase 2)
- POU3F1 (POU class 3 homeobox 1)
- PRKCI (protein kinase C iota)
- PRLR (prolactin receptor)
- RAB6B (RAB6B, member RAS oncogene family)
- RNF19A (ring finger protein 19A, RBR E3 ubiquitin protein ligase)
- SARM1 (sterile alpha and TIR motif containing 1)
- SERHL2 (serine hydrolase like 2)
- SFRP4 (secreted frizzled related protein 4)
- SHOX2 (SHOX homeobox 2)
- SLC6A9 (solute carrier family 6 member 9)
- SLC7A2 (solute carrier family 7 member 2)
- SLC7A9 (solute carrier family 7 member 9)
- SOCS3 (suppressor of cytokine signaling 3)
- SPON1 (spondin 1)
- SSTR5 (somatostatin receptor 5)
- TBX1 (T-box transcription factor 1)
- TM4SF1 (transmembrane 4 L six family member 1)
- TP63 (tumor protein p63)
- TRAK1 (trafficking kinesin protein 1)
- TTC39A (tetratricopeptide repeat domain 39A)
- UCN (urocortin)
- VAMP1 (vesicle associated membrane protein 1)
- YY2 (YY2 transcription factor)
- ZNF117 (zinc finger protein 117)
- ZNF286A (zinc finger protein 286A)
- ZNF589 (zinc finger protein 589)
- ZNF639 (zinc finger protein 639)

Decreased expression (97):
- ABLIM3 (actin binding LIM protein family member 3)
- ACADS (acyl-CoA dehydrogenase short chain)
- ACSF2 (acyl-CoA synthetase family member 2)
- ALG12 (ALG12 alpha-1,6-mannosyltransferase)
- ALS2CL (ALS2 C-terminal like)
- AMT (aminomethyltransferase)
- ARHGEF26 (Rho guanine nucleotide exchange factor 26)
- ATG2A (autophagy related 2A)
- ATP8B2 (ATPase phospholipid transporting 8B2)
- BAHCC1 (BAH domain and coiled-coil containing 1)
- BATF (basic leucine zipper ATF-like transcription factor)
- CBL (Cbl proto-oncogene)
- CDK18 (cyclin dependent kinase 18)
- CDK20 (cyclin dependent kinase 20)
- CIDEB (cell death inducing DFFA like effector b)
- CIRSR (corepressor of RBPJ and splicing regulator)
- CLCN6 (Cl-/H+ antiporter 6)
- CNTN1 (contactin 1)
- COPZ2 (coat protein complex I subunit zeta 2)
- CPSF4 (cleavage and polyadenylation specific factor 4)
- CRY2 (cryptochrome circadian regulator 2)
- CYP1A1 (cytochrome P450 family 1 subfamily A member 1)
- CYP4B1 (cytochrome P450 family 4 subfamily B member 1)
- DGAT1 (diacylglycerol O-acyltransferase 1)
- EDAR (ectodysplasin A receptor)
- ERN2 (endoplasmic reticulum to nucleus signaling 2)
- ETAA1 (ETAA1 activator of ATR kinase)
- ETNK2 (ethanolamine kinase 2)
- FOSL1 (FOS like 1, AP-1 transcription factor subunit)
- GADD45G (growth arrest and DNA damage inducible gamma)
- GFI1 (growth factor independent 1 transcriptional repressor)
- GLS2 (glutaminase 2)
- GMIP (GEM interacting protein)
- GNG13 (G protein subunit gamma 13)
- GNG3 (G protein subunit gamma 3)
- GNG7 (G protein subunit gamma 7)
- GREB1L (GREB1 like retinoic acid receptor coactivator)
- GSTCD (glutathione S-transferase C-terminal domain containing)
- HDAC11 (histone deacetylase 11)
- HDAC5 (histone deacetylase 5)
- HIVEP3 (HIVEP zinc finger 3)
- HPS6 (HPS6 biogenesis of lysosomal organelles complex 2 subunit 3)
- INPP5J (inositol polyphosphate-5-phosphatase J)
- KBTBD11 (kelch repeat and BTB domain containing 11)
- KCNK12 (potassium two pore domain channel subfamily K member 12)
- LIME1 (Lck interacting transmembrane adaptor 1)
- LOC390998
- LRP3 (LDL receptor related protein 3)
- MANBA (mannosidase beta)
- MAP4K2 (mitogen-activated protein kinase kinase kinase kinase 2)
- MRNIP (MRN complex interacting protein)
- MYOZ3 (myozenin 3)
- NAB2 (NGFI-A binding protein 2)
- NPM3 (nucleophosmin/nucleoplasmin 3)
- NT5E (5'-nucleotidase ecto)
- OTUB2 (OTU deubiquitinase, ubiquitin aldehyde binding 2)
- PC (pyruvate carboxylase)
- PHLDA3 (pleckstrin homology like domain family A member 3)
- PIGH (phosphatidylinositol glycan anchor biosynthesis class H)
- PIGN (phosphatidylinositol glycan anchor biosynthesis class N)
- PIM2 (Pim-2 proto-oncogene, serine/threonine kinase)
- PITPNM1 (phosphatidylinositol transfer protein membrane associated 1)
- PLCD1 (phospholipase C delta 1)
- POM121 (POM121 transmembrane nucleoporin)
- SCUBE2 (signal peptide, CUB domain and EGF like domain containing 2)
- SDF4 (stromal cell derived factor 4)
- SGCG (sarcoglycan gamma)
- SH2D4A (SH2 domain containing 4A)
- SH3TC1 (SH3 domain and tetratricopeptide repeats 1)
- SIX1 (SIX homeobox 1)
- SLC25A21 (solute carrier family 25 member 21)
- SPINK5 (serine peptidase inhibitor Kazal type 5)
- SYBU (syntabulin)
- SYCP2 (synaptonemal complex protein 2)
- TBC1D17 (TBC1 domain family member 17)
- TBC1D2 (TBC1 domain family member 2)
- TENT5C (terminal nucleotidyltransferase 5C)
- TFAP4 (transcription factor AP-4)
- TH (tyrosine hydroxylase)
- THBS3 (thrombospondin 3)
- TMC7 (transmembrane channel like 7)
- TNS2 (tensin 2)
- TRPM4 (transient receptor potential cation channel subfamily M member 4)
- TTLL1 (TTL family tubulin polyglutamylase complex subunit L1)
- TWSG1 (twisted gastrulation BMP signaling modulator 1)
- TYRP1 (tyrosinase related protein 1)
- UNC93B1 (unc-93B1 regulator of TLR signaling)
- USP19 (ubiquitin specific peptidase 19)
- VIPR1 (vasoactive intestinal peptide receptor 1)
- VPS33A (VPS33A core subunit of CORVET and HOPS complexes)
- XAB2 (XPA binding protein 2)
- ZBTB48 (zinc finger and BTB domain containing 48)
- ZNF204P (zinc finger protein 204, pseudogene)
- ZNF211 (zinc finger protein 211)
- ZNF358 (zinc finger protein 358)
- ZNF580 (zinc finger protein 580)
- ZNF586 (zinc finger protein 586)
